Organism: Homo sapiens
Source: Harmonizome dataset DeepCoverMOA Drug Mechanisms of Action
Set type: drug perturbation
Association: gene-small molecule associations by differential expression of gene following small molecule perturbation
Measurement: protein expression by mass spectrometry

High expression (100):
EEF1A1P5, PIP, OSGIN2, ZG16B, ZBTB12, FBLIM1, ZNF480, BMP1, IGFN1, FAM241B, CTDNEP1, MSANTD4, ZNF205, DAAM1, CBX7, FHIP1A, SLC25A23, UNC5B, PREX1, RNF115, TSPAN15, PABPC1, ZNF776, RPGR, ZBED6,
COQ10B, PEX12, FAM171A1, CARD10, SMAD1, ABHD17C, KAT14, ABHD14A, ZNF274, MERTK, RPE, UQCR10, GPATCH3, ZDHHC12, HECA, EEF2KMT, MROH6, CALU, FGF19, NOS3, DCLRE1C, ARMC7, B3GNT2, TIMM10B, PLD6,
KLHL42, SLC66A2, RHOA, ZNF706, ZNF567, ABHD18, ZFP90, KYAT1, MTF1, PIGW, ISCA2, NECTIN2, ARHGEF26, DTNA, HSP90AB1, MARCHF7, LAMC3, HBB, GLMP, GRID1, PHAF1, CFAP57, UGCG, HIVEP1, TMEM183BP,
ZBTB44, AZGP1, GRHL1, ZNF584, BLZF1, ADAM11, NEMP2, DEDD, PAH, LINGO1, PRDM16, TSTD2, GINM1, CRIM1, TNFAIP1, MYBPC2, ERBB3, LYSMD3, ZNF174, RHOBTB3, GRK5, TMCO4, CTDSP1, CXCL16, ANP32E

Low expression (99):
TRIM62, RAB6D, MYO18B, TMSB10, UNC13C, FAM219A, FBXL15, FN1, ANGPTL4, ROBO3, POF1B, LRFN4, ATP5IF1, CDC26, CYP27B1, UBE2W, ATXN7L3B, GORASP1, PLEKHN1, RWDD1, PCGF5, ARFGEF3, SET, INHBA, PECR,
DBNL, SEMA4G, MED8, DOLK, SNTB1, FGB, MYZAP, BAHCC1, LYST, TPM4, CALD1, ZSWIM3, YAE1, DCAF5, CKM, TMC4, PLEKHH2, SGTB, MT1X, FRMPD3, TNNC2, REEP1, TSSC4, IL10RB, FGFR4,
PAIP2, TFG, NOVA1, IRF5, IFIH1, DES, EPB41L5, N4BP2L2, ASAP3, HRH1, BLOC1S4, CCDC90B, PET100, TOX2, CDKN1A, COX5B, C19orf25, PHYKPL, PUM1, ABTB2, BSDC1, FGD1, RCAN3, ELF4, ATP6V1E2,
RAB27B, MED18, UBL3, DCAF4, WDR20, WNK2, TMEM184C, HKDC1, NDRG1, GET1, RPL36A, ETAA1, SLC39A7, FHIT, TMEM101, NF1, ANKRD36, ERC2, PDRG1, FTL, AKNA, ATXN2, HPCAL1, FBXO33

Set: BBL023172
Link: https://pubchem.ncbi.nlm.nih.gov/compound/31494
